# Effect Jmjd1C Normal Hematopoiesis GSE75579 1

Organism: Mus musculus
Source: Enrichr library RNAseq Automatic GEO Signatures Mouse
Set type: genes differentially expressed between conditions of a GEO RNA-seq study

Up-regulated or higher (250):
Aars2, Abhd2, Acsl3, Actn4, Actr1a, Adamts10, Afg3l1, Ak2, Aldh18a1, Aldh2, Anks1, Anxa11, Ap2a1, Arhgap10, Arhgef1, Arhgef10, Arhgef2, Atf6b, Atg2a, Atn1, Atp2a3, Atp5f1d, Bag6, Bin2, Brf1,
Bsn, Cad, Calm3, Capn15, Caprin1, Cbx6, Ccar2, Ccdc97, Ccna2, Cd276, Cdc20, Cdt1, Cep250, Cggbp1, Cherp, Chtf8, Clnk, Cnot12, Cnot3, Coro1c, Cox5a, Cpne2, Cxxc1, Cyb5b, Dag1,
Dctn1, Dhx37, Dnm2, Dpagt1, Dpp9, Drosha, Dtnbp1, Dut, E2f4, Edem2, Ehmt2, Eif3b, Eif4g1, Eif4h, Eif5, Emid1, Emilin1, Eng, Ewsr1, Extl3, Ezr, Fads1, Fam120c, Fam53c, Fanca,
Fbf1, Fcho1, Fkbp1a, Fkbp8, Flii, Foxo3, Frmd8, Fzr1, Galk1, Galnt6, Gcn1, Gins3, Gltp, Gmpr, Gnai2, Gtf2i, H2ax, H3c13, Hdgfl2, Hgs, HIST1H2AP, Hmgn1, Hnrnpm, Hyou1, Iars2,
Idh2, Igfbp4, Il17ra, Ilkap, Impdh1, Incenp, Ints1, Iscu, Itga5, Jak3, Kat2a, Kdm6b, Ldlrap1, Letm1, Lmnb2, Lrrc45, Lrrc59, Lrrc8a, Macroh2a1, Map1s, Mier2, Mpv17l2, Mri1, Myb, Myh9,
Naa40, Nbeal2, Ncbp2as2, Ncln, Nfatc1, Nfic, Nherf1, Nol6, Nop9, Notch2, Sf1, Nrgn, Nup133, Nup210, Nup50, Os9, Pabpc1, Padi4, Pcnt, Pdcd6ip, Pdf, Pdlim7, Pex7, Pfas, Phrf1,
Pkmyt1, Plppr3, Pola2, Poldip2, Pole, Polr2a, Ppa2, Ppif, Ppm1g, Prep, Prpsap1, Prrc1, Psmd3, Ptk7, R3hdm4, Rab1b, Rab4a, Rangap1, Rasal3, Raver1, Rbm14, Rbm15, Rbm38, Rcn1, Rcn2,
Repin1, Rexo1, Rfc5, Rgs12, Rnf123, Rnf144a, Rnf26, Runx3, Sae1, Samd10, Sbf1, Scap, Sdsl, Sf3a1, Sf3a2, Sf3b4, Sipa1l1, Slc1a5, Slc25a39, Slc38a10, Slc39a11, Slc68a1, Smarca4, Smarcc1, Smarcc2,
Smtn, Snd1, Snrpa, Snrpb, Spns3, Sppl2b, Srebf1, Srrt, Srsf6, Stat5a, Stk16, Stt3b, Tbc1d9b, Tcf3, Tcof1, Tedc1, Tfr2, Tha1, Timeless, Tjap1, Tle5, Tln1, Tmem201, Tmem265, Tnfrsf21,
Tob2, Triobp, Trp53i11, Ttyh3, Tubb5, Txlna, Ubap2, Ubr4, Ubtf, Uggt1, Upf1, Usp22, Vars1, Vars2, Vps37b, Vps72, Wbp11, Wdr46, Wdr62, Wipf1, Xpot, Zc3h14, Zc3h7b, Zdhhc3, Zyx

Down-regulated or lower (250):
Abi1, AC132444.6, Adam8, Agpat4, Ahcyl2, Alg11, Amn1, Anxa1, Anxa3, Anxa5, Arhgap15, Asb3, Ash1l, Atp6v0e, Atp6v1e1, AW146154, BC017643, Bmx, Camp, Capg, Cav2, Ccl3, Ccr1, Cd19, Cd1d1,
Cd200, Cd7, Cd79a, Cd84, Cdc73, Cdh1, Cep15, Cept1, Chd6, Chek2, Chil3, Clec12a, Clk1, Cnn3, Commd8, Cox7a2l, Crebrf, Ctsg, Cyp11a1, Cyp4f18, Ddit3, Dffb, Dntt, Dpp4, Dusp6,
Dynll1, Dynlt3, Ebi3, Eif4a2, Erdr1x, Exph5, F13a1, Far2, Fbxl12, Fcnb, Fgd4, Fn1, Frrs1l, Fxr1, Gem, Gfra1, Gimap4, Gimap6, GM10040, GM10160, Gm10275, Gm10288, Gm10780, Gm12258, Gm15427,
Gm15446, Gm17131, Gm17132, GM17711, Gm20696, GM21897, Gm29216, Gm37515, Gm37601, Gm42669, Gm42718, Gm42857, Gm42927, Gm4332, Gm43540, Gm44715, Gm45038, Gm4631, Gm8451, Gm9726, Gm9843, Gng10, Gpr174, Gpr34, Gvin-ps6,
H2ac25, Hbb-bt, Hpgd, Hrh4, Idh1, Ifi203, Igha, Ighd, Ighg2c, Ighj4, Ighv1-79, Ighv1-82, Igkv17-127, Igsf6, Il12a, Il16, Il7r, Itga1, Jmjd1c, Klf3, Kynu, Ldhb, Lgals1, Lilrb4b, Lmbrd1,
Lsp1, Lst1, Ltap1, Luc7l2, Ly6a2, Ly6c2, Ly6d, Lyst, Lyz2, Map3k2, Map3k8, Mcpt8, Mdm4, Mfsd8, Mgst1, Mid1, Mif-ps8, Milr1, Mmachc, Mob4, Ms4a1, mt-Co1, mt-Co3, mt-Nd3, mt-Nd4,
mt-Nd5, mt-Nd6, Mtrnr2l7, N4bp2l2, Ncf1, Nfat5, Nlrc4, Nlrp1a, Nradd, Nsun7, Nufip2, Oga, Pccb, Pdhx, Pex2, Pfdn5, Pak1, Pnck, Postn, Ppfibp2, Ppp1r9a, Pramel12, Prcp, Prss34, Psg16,
Rab19, Rag1, Rc3h2, Rgs10, Rnase4, Rnf167, Rock2, Rpl10a-ps1, Rps14, Rps23-ps1, Rps24, Rps27, Rps27a-ps3, Rps5, Rps6-ps4, Rps9, Rpsa-ps10, S100a9, Serinc1, Serinc3, Serpinb6b, Sirpd, Slc18a1, Slc24a5, Slc25a45,
Slc35a5, Lat2, Snx29, Specc1, Sult1a1, Surf1, Taf7, Tank, Tax1bp3, Tbata, Tet2, Tfec, Tgfbr3l, Tiam2, Tifab, Tlr6, Tlr7, Tmcc1, Tmem141, Tmem150b, Tmem72, Tmsb4x, Tnfaip8l2, Tnfrsf11a, Tnfsf13,
Tpt1, Trbc1, Triap1, Trpv2, Tsga10, Tstd3, Tulp1, Ube2w, Ulbp1, Use1, Utrn, Vps26c, Wdfy1, Zbtb20, Zbtb4, Zc3h11a, Zc3h12d, Zc4h2, Zfp280d, Zfp719, Zfp932, Zfp933, Zfp938, Zfp950, Zkscan2

Study: GSE75579
